Organism: Homo sapiens
Source: Enrichr library RNAseq Automatic GEO Signatures Human
Set type: genes differentially expressed between conditions of a GEO RNA-seq study

Up-regulated or higher (250):
AAK1, ABCC3, ABCG1, ACHE, ACKR3, ACSL1, ADCY5, ADGRG1, AGR3, AHR, AHRR, AKIRIN2, AKR1C2, ANXA2, AQP3, ARFGEF3, ARNT2, ASNS, ATF3, ATP8A1, ATP8B2, BASP1, BBC3, BCAR1, BCAS1,
BCL3, BCL9L, BHLHE40, BMERB1, BMF, BMP7, BTG2, CACNA1H, CACNG4, CAMK2N1, CAPN13, CD22, CD24, CDKN1A, CDKN2B, CERS2, CH507-42P11.8, CLDN4, CLEC3A, CLSTN2, CLU, COBL, COBLL1, COL18A1, COL27A1,
COL5A1, CORO2A, CTNND2, DAPK3, DBN1, DCDC2, DCLK1, DDIT3, DTNA, DUSP1, DUSP4, DUSP8, EFR3B, ENC1, ENTREP1, EPAS1, EPHA4, ERRFI1, ETS2, FOXP4, FSTL3, FSTL4, FURIN, GADD45A, GALNT10,
GDF15, GLIS2, GPRC5A, GPSM1, GRAMD1A, GRB10, GRM4, GSN, HELZ2, HMOX1, HSPA5, ID1, ID3, IER5, IFFO2, IFIT1, IGFBP3, IGHE, IGHG1, INHBB, ISG15, ITPR1, JAG2, JUN, JUNB,
JUP, KCNJ8, KIAA0513, KIF12, KIF5C, KLF13, KLF2, KLF4, KLF6, KLHDC7B, KLRG2, KRT13, KRT15, KRT80, KRT81, KRT86, L1CAM, LAMC1, LARP6, LDLRAD4, LFNG, LHFPL2, LIMCH1, LPCAT1, LRRN2,
LXN, MACC1, MAFG, MAP1B, MAP7D1, MAPK8IP1, MEF2D, MEX3B, MGLL, MICAL1, MISP, MPPED1, MTCL1, MTURN, MYH14, MYO1B, MYO5A, N4BP3, NACC2, NATD1, NECTIN4, NEDD9, NKAIN1, NOS3, NOTCH3,
NRCAM, NRP1, NT5E, NTN4, NUPR1, OPTN, PAPSS2, PCDH1, PCSK1N, PCSK6, PGM2L1, PHLDB2, PLEKHB2, PLEKHH2, PLPPR2, PMEPA1, PMP22, PPP1R15A, PPP1R18, PPP2R2C, PRRT3, PSAP, PTPN21, RASD1, RND3,
RNF150, RPS6KL1, S100A10, S100P, SAMD4A, SASH1, SAT1, SCN1B, SCNN1A, SCUBE2, SDC1, SEMA3B, SERPINA1, SESN2, SH3BGRL, SH3BP4, SHISA2, SKIL, SLC43A2, SLC6A9, SLC7A11, SLC9A1, SLC9A7, SLFN5, SMAD3,
SNED1, SOCS2, SPATA13, SQSTM1, ST3GAL1, ST3GAL4, ST3GAL5, STAT3, STK40, STX3, SYNGR3, TANC2, TGFB2, TGFBI, TIMP2, TIMP3, TMEM120B, TMEM184A, TMOD2, TMPRSS2, TNFRSF12A, TNFRSF21, TNS3, TOM1L2, TP53INP2,
TPM1, TRAK1, TRIB1, TRIB3, TSC22D3, TSPAN1, TSPAN15, TSPAN3, TTC9, TUBA1A, TUBB3, TUFT1, TXNRD1, UGDH, UNC13D, UNC5B, WWC1, YPEL2, ZDHHC7, ZDHHC8BP, ZFP36L1, ZFP36L2, ZNF217, ZNFX1, ZYX

Down-regulated or lower (250):
NPY1R, HMGB2, PGAM1, SKA2, DEPDC1, C1orf226, HMMR, FOXM1, SPTSSB, COX6C, TOP2A, KIF14, PLK4, E2F1, TROAP, SPANXA2, TONSL, CENPF, ATAD2, CCNB1, CIP2A, BRCA2, TICRR, GREB1, ARHGEF26,
BLM, PRLR, TFF1, CDCA7, CDCA5, PCNA, DLGAP5, GAPDH, OLFM1, PKMYT1, STMN1, HACL2, AMIGO2, COPS9, BUB1, RFC3, DYNC2I2, SLC6A14, FREM2, GJA1, FAM234B, TK1, ELOVL2, MCM10, AMFR,
CD47, GPSM2, CCNB2, PLIN5, KIF20A, DLC1, TIMELESS, MCM7, AURKA, MEST, NAALADL2, H2AZ1, MYO16, UBE2C, BRCA1, IGFBP4, QPRT, KIF18B, HMGN2, ISOC1, ADRA2A, FANCA, PIK3R1, SIAH2, SKA3,
SPANXA1, CAV1, KNL1, NDC80, P4HA1, CCN5, NCAPG, PLIN4, ARHGAP11B, INSYN1, CEP55, PFKFB4, CCND1, SHMT1, PLK1, SLC39A8, FANCI, UNG, CIT, PKIB, MCM2, C21orf58, ESPL1, GPR68, MCM4,
MYOF, CDT1, CBX5, TFF3, UHRF1, SGK3, CENPE, ASF1B, NCAPG2, CENPU, SMC2, PCDH10, ABCA12, PRC1, GINS1, SPAG5, CDC20, H2AX, TPX2, DCPH1, JAK2, MCM3, KIF23, TET2, HPRT1,
NDRG1, THBS1, NASP, CYP4F11, C6orf141, NSD2, GSTM3, CKS1B, BRIP1, IL20, ALDOC, ZNF367, CDCA7L, AP1S2, E2F2, KIF2C, POLQ, MYBL2, ELP2, IQGAP3, TMPO, DHFR, MYBL1, TMT1A, WDR62,
ZNF773, PRR11, HMGB1, TACC3, THSD4, NCAPD2, ZWINT, CDC6, KIF11, GAS2L3, FAM111B, BIRC5, FDFT1, PRIM1, ANLN, RECQL4, ASPM, IGF1R, MCM6, ANP32E, KIFC1, TEX14, DEK, PPFIA4, MALRD1,
PGK1, CDC45, MKI67, RACGAP1, COL21A1, KNTC1, RRM2, ARHGAP11A, PKM, FANCD2, SPOCD1, RAD51C, DARS2, KPNA2, CXCL12, UBE2T, LMNB1, GRIK3, GMNN, PIF1, TYMS, KIF4A, ECT2, MEGF9, XRCC2,
CDK2, LAMA3, MELK, TPI1, HELLS, XBP1, ARLN, TPBG, CDCA3, BUB1B, TUBA1B, BNIP3, MED13L, HJURP, PAICS, PDZK1, MAD2L1, SYNE2, MCM5, CASP14, PPM1K, ADD3, MTHFD1, CDCA8, NUSAP1,
LIG1, SULF1, RRM1, RNASEH2A, GLA, NUCKS1, PGR, PCLAF, CCNA2, LGALS1, PLOD2, PDK1, RBBP8, GINS2, CDK1, LDHA, AURKB, UBE2S, SMC4, KIF15, FEN1, SLC39A6, DNM1, SFXN2, POLD1

Gene set: H3B05942 E2 Standard Care GSE115609 3
Study: GSE115609
